# BRD-K64890080_BI-2536_A375_24_h_0.04_um

Organism: Homo sapiens
Source: Harmonizome dataset LINCS L1000 CMAP Signatures of Differentially Expressed Genes for Small Molecules
Set type: small molecule perturbation
Association: gene-small molecule associations by differential expression of gene following small molecule perturbation
Measurement: gene expression by L1000 assay

Increased expression (79):
- 1060P11.3
- ACKR3 (atypical chemokine receptor 3)
- AGTPBP1 (ATP/GTP binding carboxypeptidase 1)
- AKR1C1 (aldo-keto reductase family 1 member C1)
- AKR1C2 (aldo-keto reductase family 1 member C2)
- ASS1 (argininosuccinate synthase 1)
- BAG3 (BAG cochaperone 3)
- BTG2 (BTG anti-proliferation factor 2)
- BZW1 (basic leucine zipper and W2 domains 1)
- CCN1 (cellular communication network factor 1)
- CD38 (CD38 molecule)
- CDKN1A (cyclin dependent kinase inhibitor 1A)
- CES1 (carboxylesterase 1)
- CITED2 (Cbp/p300 interacting transactivator with ED-rich tail 2)
- COL14A1 (collagen type XIV alpha 1 chain)
- CTNNAL1 (catenin alpha like 1)
- CXCL5 (C-X-C motif chemokine ligand 5)
- CYBA (cytochrome b-245 alpha chain)
- CYP1B1 (cytochrome P450 family 1 subfamily B member 1)
- DKK1 (dickkopf Wnt signaling pathway inhibitor 1)
- DLC1 (DLC1 Rho GTPase activating protein)
- DUSP1 (dual specificity phosphatase 1)
- EGR1 (early growth response 1)
- ELANE (elastase, neutrophil expressed)
- EPAS1 (endothelial PAS domain protein 1)
- EPHX1 (epoxide hydrolase 1)
- EZR (ezrin)
- FABP4 (fatty acid binding protein 4)
- FAM117A (family with sequence similarity 117 member A)
- FGFR1 (fibroblast growth factor receptor 1)
- FOS (Fos proto-oncogene, AP-1 transcription factor subunit)
- FZD7 (frizzled class receptor 7)
- G6PD (glucose-6-phosphate dehydrogenase)
- GOLGA8H (golgin A8 family member H)
- GPI (glucose-6-phosphate isomerase)
- H1-2 (H1.2 linker histone, cluster member)
- H2AC6 (H2A clustered histone 6)
- H2BC12 (H2B clustered histone 12)
- H2BC12L (H2B clustered histone 12 like)
- H2BC4 (H2B clustered histone 4)
- H2BC5 (H2B clustered histone 5)
- H3C10 (H3 clustered histone 10)
- HSPA4L (heat shock protein family A (Hsp70) member 4 like)
- ID2 (inhibitor of DNA binding 2)
- IER5 (immediate early response 5)
- JAK1 (Janus kinase 1)
- LGMN (legumain)
- MAST2 (microtubule associated serine/threonine kinase 2)
- MKNK1 (MAPK interacting serine/threonine kinase 1)
- MT1F (metallothionein 1F)
- MT1G (metallothionein 1G)
- MT1X (metallothionein 1X)
- MTUS1 (microtubule associated scaffold protein 1)
- NEB (nebulin)
- NFATC3 (nuclear factor of activated T cells 3)
- NQO1 (NAD(P)H quinone dehydrogenase 1)
- NR4A1 (nuclear receptor subfamily 4 group A member 1)
- NR4A2 (nuclear receptor subfamily 4 group A member 2)
- NTS (neurotensin)
- OSBPL3 (oxysterol binding protein like 3)
- PEG10 (paternally expressed 10)
- PMAIP1 (phorbol-12-myristate-13-acetate-induced protein 1)
- PPL (periplakin)
- PTGER4 (prostaglandin E receptor 4)
- PTTG1IP (PTTG1 interacting protein)
- RHOB (ras homolog family member B)
- S100A8 (S100 calcium binding protein A8)
- SEPTIN10 (septin 10)
- SESN1 (sestrin 1)
- SIK1 (salt inducible kinase 1)
- SLC39A8 (solute carrier family 39 member 8)
- SLC7A5 (solute carrier family 7 member 5)
- STXBP1 (syntaxin binding protein 1)
- TGFBR3 (transforming growth factor beta receptor 3)
- TLE1 (TLE family member 1, transcriptional corepressor)
- TSPAN7 (tetraspanin 7)
- UCHL1 (ubiquitin C-terminal hydrolase L1)
- VLDLR (very low density lipoprotein receptor)
- ZFP36 (ZFP36 zinc finger CCCH-type)

Decreased expression (69):
AZGP1, BEX3, BEX4, CCND2, CCNE2, CD200, CD52, CD59, CDK1, COBL, CTBP2, CXCL13, CXCL9, EFS, EHF, EIF2S3, EIF4B, ELOVL6, EMG1, ENPEP, ERBB3, EXOSC8, FAM30A, FMO3, GBP1,
GBP2, GUCY1B1, IFITM1, IFITM3, IGF1R, IL17RB, IRS2, KIF20A, LMNB1, LXN, N4BP2L1, N4BP2L2, NES, NSG1, NUPR1, POGLUT2, POLR1D, PRR15L, PYCR1, RAB13, RARRES2, RCN1, RFC3, SCGB1D2, SCGB2A1,
SERPING1, SLC38A1, SLC5A6, SMAD1, SORBS2, SOX11, SPARC, SRSF7, SST, TFAP2B, TMEM176A, TMEM176B, TMPO, TNFSF10, TSC22D1, UFM1, WFDC1, WNT5A, ZNF91
